Organism: Homo sapiens
Source: Enrichr library RNAseq Automatic GEO Signatures Human
Set type: genes differentially expressed between conditions of a GEO RNA-seq study

Up-regulated or higher (250):
H3C6, TSPO, NXT1, RPL13A, CH507-42P11.8, TOMM7, MEGF9, H4C5, MAX, MRPS34, BAMBI, ADM, ROMO1, MRPL17, NDUFB7, B3GALT6, PRDX2, FOXD1, BEX3, IMPDH2, H2BC13, STX3, GNPDA1, SLC61A1, H3C10,
S100A13, H2BP2, TUBA1A, RITA1, FTL, CDKN2B, RAB27B, IRF2BPL, NR2F6, H2AC16, PNRC1, CEBPB, CHMP2B, IRS2, RUNX2, H3C3, PDP1, H4C11, RP11-295K3.1, SUMF1, SCD, SLC16A4, SQSTM1, ORAI3, NDUFB11,
MGAT4B, H2AC17, BMF, H4C4, CTD-3074O7.11, H4C8, KCNIP3, VPS51, SNRPN, H2BC15, H2AC13, VPS25, H2AC21, MPG, TSPAN9, H2BC11, H2BC8, H2AC12, H2AC14, CTSD, TRMT112, ARLN, UNG, FZD8, PLXDC2,
JMY, DUSP1, RGL1, ITM2B, IGBP1, ALDOA, H3C14, DIPK2A, CUTA, ZMAT3, CMTM3, CSTB, HPS6, H4C14, RHOB, H2BC12, B4GAT1, PROS1, RPS6KA2, H2AC25, DRAM1, FIS1, ITGB8, TMTC1, H2BC6,
TRIB1, AK5, NAA38, IER5, H2BC12L, METRN, H3-3A, H2BC18, TRIR, UBC, CYP1B1, DMRTA1, IER3, PDGFRB, PPP1R3C, ENSA, VAT1, PLSCR4, NINJ1, TWF2, CRTAP, H2AC6, CSF1, STK38L, RETREG1,
TM7SF2, IER5L, CCNE2, NDUFA13, INSIG1, CLTA, H4C15, SLC25A1, LIF, FADS2, DDIT4, H2BC17, TCEAL9, SLC38A2, H4C2, CXXC5, DAAM2, POLR2L, GPX4, JUND, HMOX1, RP1-152L7.5, PPP1R3B, TLX2, TMSB4X,
B3GNT9, PKN1, KLHL24, S100A6, AZIN2, NAT14, FBXO32, NIPSNAP1, GABARAP, TGFB2, CDKN2A, TUBA1C, MXI1, FAM171B, KLHDC8B, ZFP36L1, CDKN1A, CA11, JSRP1, H2AC7, CABLES1, IL17RC, ARL8A, H2BC4, FTH1,
NFKBIA, THRA, PSME1, GABARAPL1, TSEN34, TSC22D3, IER2, EPAS1, SLC6A8, NLRP1, H3C2, PLAAT3, ARRDC3, CPA4, UBE2L6, H3C15, MXD4, BCL2L11, NDUFA1, DBI, H2BC21, ARL4C, CITED2, ATP9A, MMP2,
SOX9, TRIM2, H1-5, KRT80, NDRG4, PEX11B, LYPLA2, H3C13, TMEM135, SRP14, H2BC5, BCAT1, GPX1, H4C1, ZNF395, NNMT, DDIT4L, GRAMD4, H2AC19, GPRC5C, LAMTOR4, ZNF219, GTF2IP4, H2AC20, H2AC4,
H1-4, H4C3, VGLL4, FAM111B, KLF9, IGFBP7, UQCRB, H2AC8, SCAND1, SHMT2, H2AC11, RNF187, TSC22D1, H3C1, H1-2, ZBTB20, SOX4, NEK6, MED31, IFI27L2, LRATD2, BMP4, LRIG1, SATB1, RAB13

Down-regulated or lower (250):
AC073333.1, ACOT11, AFG2A, AHCTF1, ANKRD36, ANKRD36B, ANKRD36C, ANLN, AP000769.1, AQR, ARHGAP11A, ARHGAP11B, ARHGAP19, ASPM, ASTN2, ATAD3B, ATL2, ATP9B, ATXN2, AURKA, BIRC2, BMS1P1, BORA, BRD8, BRD9,
BUB1, BUB1B, C2CD3, C5AR2, CA5A, CACNA1A, CCDC150, CCDC85C, CCNB2, CCNF, CCNL1, CCNL2, CDC20, CDCA2, CDCA8, CDCP1, CDH6, CDK1, CEMIP2, CENPA, CEP152, CEP164, CEP55, CFAP251, CFAP54,
CFLAR, CHORDC1, CIP2A, CIT, CKAP2, CKAP2L, CKAP5, CLK3, CNKSR3, CNTNAP3B, CNTROB, CROCCP3, CSTF3, CYSLTR1, DBF4, DBF4B, DEPDC1, DEPDC1B, DHX15, DIS3, DLGAP5, EBLN2, ECT2, EPB41L2, ESPL1,
EWSR1, EXPH5, FAM241A, FANCA, FANCD2, FNBP4, FRK, FSIP2, FUS, G2E3, GAS2L3, GEN1, GOSR1, GPSM2, GTPBP4, GTSE1, HCAR1, HECTD4, HERC2P9, HJURP, HLA-DQA1, HMMR, HNRNPH1, HP1BP3, HYOU1,
INCENP, IQGAP3, KCNQ5, KHDC4, KIAA0586, KIAA1328, KIF11, KIF14, KIF18A, KIF18B, KIF20A, KIF20B, KIF23, KIF2C, KIF4A, KLHDC4, KNL1, KNSTRN, KNTC1, KPNA5, KYNU, LOC102724594, LUC7L, LUC7L3, MAPK8IP3,
MAPKAPK5, MED15, MED17, METTL21A, MICAL3, MIPOL1, MKI67, MOK, MORC4, MPP3, MPV17L, MRNIP, MSH5, MTCL2, NAV2, NBPF9, NCAPG, NDE1, NEK2, NKTR, NOP58, NOPCHAP1, NPIPA1, NPIPB3, NPIPB5,
NRDE2, NUP188, NUP205, NUP214, NUP35, NUP98, ODF2, OGA, OGT, ORC6, PDCD11, PFN1P2, PHF12, PILRB, PIMREG, PKD1, PKD1P6, PLAUR, PLK1, PNISR, POLE, POLQ, PPRC1, PRC1, QTRT2,
RACGAP1, RBM12, RBM25, RBM5, RELN, RFWD3, RP11-124L9.2, RP11-192H23.4, RP11-286N22.8, RP5-1173I20.1, RPAP2, RPS6KA5, RPSAP52, RRBP1, RSRC2, RTTN, SAFB2, SCAND2P, SCLT1, SF3B1, SFSWAP, SGO1, SGO2, SH2D3A, SHCBP1,
SLC4A8, SMC2, SMG1, SMG1P1, SMG1P3, SMG1P5, SPAG5, SPDL1, SPN, SRCAP, SREK1, SRRM1, SSTR2, STAG3, STAG3L5P, STIL, SULT1B1, TACC3, TBC1D8B, TCERG1, TCOF1, THOC2, TIGD1, TIPE1, TMEM45A,
TMEM63A, TOP2A, TPX2, TRIM72, TROAP, TTC14, TTF2, TTK, TUBGCP6, U2SURP, UBR4, UGDH, UTP15, WASH5P, WDPCP, WDR27, WDR62, ZGRF1, ZNF207, ZNF26, ZNF407, ZNF506, ZNF556, ZNF7, ZNF793

Gene list: Aurora Phosphorylates Saf-A Xist GSE87200 1
Study: GSE87200
